Gene list: CPC004 PC3 24H-ch 55-10.0
Species: Homo sapiens
Database: Enrichr library LINCS L1000 Chem Pert
Set type: genes differentially expressed after treatment with a drug or compound
Resource: https://clue.io/

Up-regulated or higher (60):
CYP2W1, IL16, ANK1, AASS, CDKN2D, NOSIP, ERGIC3, PMM2, ABCA1, EP300, BSPRY, ITGA4, ACAN, WASHC3, LOXL1, NREP, LSM14A, IGHM, GYG2, JUN, PTK2B, ASIC2, ABR, RFC5, AMZ2,
CLN3, ISYNA1, ABAT, ALDOB, MAIP1, AMT, BNC2, SPACA9, ANXA2P1, CASKIN2, CROCC, ZNF586, CYP2R1, AKT1, AMOT, TMEM258, COL1A1, EPOR, C2CD5, HSPH1, DICER1, HAVCR1, GNA11, RAB5A, DTNA,
FZD9, PKP3, ANKRD12, DYNC1LI1, CACNA1D, ARID1A, HSP90B1, ERLIN1, SYNGR3, CDHR1

Down-regulated or lower (46):
ACSBG1, ADAMTS7, ADK, ARHGAP35, ASAP3, ASGR2, ATF1, ATP6V0A2, ATRX, AURKA, BABAM2, CALU, CCDC33, CCDC40, CD164, CDK10, CDK16, CHKA, CNTNAP1, CTTN, DNAH6, DYRK1B, EGFR, EIF4EBP1, FZD1,
GPR161, GRK3, HESX1, HNRNPH3, ITCH, KIFBP, LSR, MYL9, NTRK2, OGDH, OXCT1, PAFAH1B3, PDE4DIP, PHC1, PSME2, SLC5A6, SPAG7, STAT5B, TEAD3, TRIM2, ZSCAN12
